# Genes Down-Regulated In Genes Changed In HDACi 106 Vs Vehicle Treated Friedreich Ataxia Patient Blood Cells GSE30933

Organism: Mus musculus
Source: Enrichr library HDSigDB Mouse 2021
Set type: gene signatures collected for Huntington's disease research
Resource: https://www.hdinhd.org/

Genes (1743):
Steap3, Aarsd1, Eef2kmt, Il3, Upf1, Adpgk, Nek6, Ptrh1, Acsl5, Polr2l, Hdgf, Abhd14a, Tmem234, Fam20c, Mlph, Dnaja4, Ccs, Prxl2c, Gucd1, Mvp, Ovca2, Ostc, Spag7, Atp13a2, Decr2,
Pccb, Slc30a1, Lilra5, Atp2a2, Med16, Spats2l, Nudt1, Mipep, Bola2, Ctsk, Ccl2, Arhgef40, Kmt5c, Gmppa, Tnks2, Zbtb3, Colgalt1, Ptgs1, Ptcd1, Ccdc24, Ttc23, Rasgrp3, Whr1, Cox15, Ehd4,
Adam17, Acy1, Git2, Arhgap22, Gpbp1l1, Rnf139, Dpagt1, Nmral1, Sgsh, Ctnnbl1, Itsn1, Adora3, Slc38a12, Lgals3bp, Cstf3, Slc1a3, Kctd15, Pi4kb, Mapkapk3, Rbm3, Yipf1, Tlr8, Elf4, Nt5c, Mrpl23,
Myof, Nagpa, Kcnmb1, Cd163, Coprs, Tcf25, Trmt2b, Psmd8, Polr1c, Uqcc2, Ndufs3, Acp5, Tepsin, Vars2, Ndufv1, Mov10, Stk32c, Gab3, Cyb561d2, Ddx41, Dab2, Lrpap1, Emilin2, Cd2bp2, Hyi,
Capn1, Nvl, Trex2, Ipo13, Myo1e, Hps3, Psmb5, Rabl3, Evi5l, Plod3, Vamp8, Lgals9, Rpn1, Pck2, Snapc2, Limk1, Abi3, Nploc4, Stk36, Det1, Gpbar1, Rufy4, Dhrs7b, Prlr, Actb,
Nckap1l, Cxcl11, Taldo1, Spata22, Dcp1b, Chmp2a, Blnk, Ly6g5c, Lpar6, Itga5, Stimate, Mgll, Trim27, P3h1, Sema4a, Mvb12b, Ppp1r16a, Harbi1, Acot10, Metrnl, Elp4, Dclre1c, Gas2l3, Icam1, Pla2g15,
Iffo1, Mydgf, Trim26, Bbs1, Tbc1d2b, Hyou1, Las1l, Map3k20, Csf2rb2, Mgl2, Zfpl1, Uggt2, Cox8a, Drg2, Sap30bp, Ptprc, Abr, Max, Nrp2, Ecd, Pola2, Ndufb1, Dysf, Rtcb, Gpatch2,
Inppl1, Xrcc1, Araf, Mfsd8, Grn, Acot11, Znrd2, Cog5, Slc38a7, Slc3a2, Cbfa2t3, Smad6, Ikbkg, Plpp5, Eps15l1, Ptpn23, Pxdc1, Rer1, Flad1, Sema6b, C1qtnf6, Traf3, Marco, Tspo, Creld2,
Acox3, Rhot2, Tifab, Cdc25b, Lamp5, Ppib, E2f4, Atrn, Maf1, Mkks, Ddx39a, Mtx1, Tnfsf13, Enkd1, Nme8, Opn3, Pes1, Tesc, Piwil2, Vps33a, Renbp, Myd88, Gale, Sdf2l1, Pgd,
Dusp10, Entpd1, Tbc1d2, Dgcr6, Dus1l, Eif5a, Rangap1, Fn3krp, Akt1s1, Pmp22, Coro1b, Cyth4, Rgl2, Gnl3l, Stk25, Rps19bp1, Herc6, Parvg, Pi4k2a, Rnf123, Ada, Tuba1a, Nqo1, Alox5, Jup,
Trip6, Rfc2, Clec7a, Csf3r, Slc33a2, Mlycd, Wdr90, Med25, Mrpl35, Tmem80, Tpm2, Mlh1, Il12rb1, Rnf166, Glyctk, Slc18b1, Tymp, Igsf6, Tnfsf13b, Dag1, Lrrc41, Copg1, Plekho2, Nog, Ephx1,
Ppil2, Ctsc, Tgm2, Nelfe, Chtf18, Pusl1, Plp2, Atp9b, Rrp12, Trappc9, Samm50, Cd151, Pomt1, Susd1, Mok, Eml3, Brd9, Cimap1b, Atp13a1, Slc25a19, Syk, Cep250, Smg9, Tor1b, Krtcap2,
Cdk5rap3, Nsdhl, Ccdc88b, Pigw, Aldoa, Trmt1, Tcp11l1, Rgs19, Ndufa13, Trip4, Snx6, Emp3, Eftud2, Wdr45, Lrrc45, Exosc5, Pole4, Lgmn, Ap2s1, Tk2, Qtrt1, Rnpep, Plagl1, Znhit1, Zdhhc12,
Rtn4r, Pop7, Mcrip1, Rrp9, Amdhd2, Dnajc25, Hp1bp3, Ap2m1, Batf, Map3k11, Jade2, Nudt16, Thoc5, Idh1, Sfxn4, Card9, Dock1, Gtf2ird1, Tpgs2, Cmpk2, Bag6, Hexb, Chmp6, Klhdc4, Dok3,
Tars2, Cog1, Sorbs3, Afmid, Rb1, Ttyh2, Atp6v0d1, Mrps18a, Rps6ka4, Cxcl10, Fam89b, Tomm40, Ddrgk1, Gpr84, Prex2, Hexa, Colec12, Lmnb2, Zgpat, Tpcn2, Gmpr, Trmu, Plcb2, Spout1, Nop16,
Endog, Fuom, Hps1, Derl3, Stat2, Lat2, Por, Cfp, Hgh1, Cyfip1, Dennd1c, Agps, Fkbp4, Dtd1, Pgm3, Serpinf1, Paxx, Cideb, Hamp2, Josd2, Hmg20b, Tmem106a, Capns1, Triobp, Cpsf1,
Maea, Top3b, Tpcn1, Cdk11b, Pacsin1, Ctsz, Aph1b, Hacl2, Arrdc1, Vps16, Sult1a1, Serpinb8, Nsmce2, Ifi35, Hgs, Tnfaip2, Pik3r5, Slc39a3, Srpk2, Pvrig, Slx4, Hip1, Spata20, Timm29, Strn4,
Dpp9, Fermt3, Aco2, Eepd1, Armcx1, Calr, Alk, Zbtb46, Parp10, Lrrc28, Polr3h, Nr1h2, Cd72, Knop1, Faap24, Mbd3, Mrps18b, Nfyc, Cpt1b, Tedc1, Echdc3, Anapc15-ps, Atp6v0b, Srpx, Spns1,
Igfbp4, Rbm4, Snx8, Dusp18, Naaa, Atg16l2, Idh3g, Slc49a4, Cmc1, Tigd5, Usb1, Psmb10, Ptger3, Hps6, Batf2, Slc43a2, Odc1, Urm1, Cgas, Msr1, Ccnyl1, Numa1, Ccdc124, Mtmr12, Ctnnbip1,
Trim21, Hck, Dxo, Cyb5d1, Tm2d3, Actr1a, Tmem141, Sipa1, Fcrl1, Enc1, Rin1, Tor4a, Sertad3, Il4i1, Dpp7, Sil1, Tnfrsf4, Apol6, Rab3il1, Ddi2, Rps6ka2, Bop1, Fiz1, Notch4, Micall1,
Slc2a9, Eif4e2, Glb1, Sdhaf2, Pidd1, Naglu, Msl3, Pilrb2, Slc38a10, Tsc2, Gosr2, Bcl2l2, Bmf, Cd300a, Ifi44l, Atp6v1d, Nadk, Trpv4, Slc10a3, Vav2, Exosc10, Fastk, Lbhd1, Bst2, Apobr,
Lztr1, Suox, Irf8, Stard8, Vps26b, Kcnab2, Tuba1b, Miga2, Stac3, Anapc7, Gmip, Hdc, Agpat2, Cxcl12, Lat, Mrtfa, Mrps23, Plekhg3, Psma7, Ikbke, Olfml2b, Ptpre, Nat10, Idua, Desi1,
Mical1, Fes, Idh2, Bloc1s5, Nampt, Scimp, Fxyd6, Sphk2, Cfap46, Skap2, Atg7, Rhbdd3, Rbm28, Nudt14, Ctns, Tmem143, Senp2, Catsper1, Trem2, Poglut3, Herc3, Aldh3b1, Fcgrt, Cul9, Rbp7,
Cdc42ep1, Irf7, Nkiras2, Exoc3, Mbd6, Acads, Amt, Il15ra, Tmem160, Snx24, Ccdc22, Fasn, Nid1, Nudt3, Fem1b, Osgin1, Nek8, Plbd2, Tinf2, Pigt, Letm1, Slc26a6, Cd33, Ctsg, Dnph1,
Slc27a3, Pigq, Nacc2, Wdr81, Cuedc1, Plod1, Pdcd1lg2, Usf2, Vps28, Cyb5r3, Osbpl5, Lrfn4, Smpd2, Napa, Dnajb12, Rnf25, Kcnj16, Rnasel, Scamp3, S100a13, Comtd1, Ndufa8, Sdhb, Ms4a2, Fam174a,
Tmem101, Elmo3, Sqstm1, Cpne8, Plekho1, Slc29a3, Pdia5, Tbcb, Rabl6, Atp6v1h, Rmdn3, Ttf2, Dhdds, Ctsl, Spcs3, Mtln, Pigg, Tnfrsf14, Itpa, Ascl2, Rbm4b, Parp12, Tmem120a, Tpd52l2, Lrmda,
Atp6ap1, Angel1, Dhx34, Tubgcp6, Mtg1, Naga, Aplp2, Trim3, Mir22hg, E4f1, Sik1, Gde1, Rfxank, Ubl7, Ednrb, Rtl8a, Ecsit, Mitf, Tmc8, Tmub2, Rufy1, Vps4a, Reep4, Pnpla7, Dpm3,
Lamtor1, Ogdh, Unc13d, Haus4, Irf2bp2, Cinp, Arhgap27, Cluh, Cd40, Blcap, Mtmr2, Bcs1l, Plek, Cltb, Paqr4, Man2c1, Sec22c, Calml4, Cplane2, Erlin2, Pdgfrl, Fam174c, Stab1, Sars2, Slc26a11,
Cldn15, Nat8f6, Dele1, Haao, Abcf3, Mtcl2, Dhx38, St3gal1, Hpcal1, Pop4, Dpep2, Ano10, Mpv17l2, Mlkl, Snx11, Pcyt2, Cbs, Lactb, St3gal5, Stxbp2, Smg5, Il9r, Ndufv3, Cmbl, Bap1,
Trim65, Pde6g, Ucp2, Snhg11, Sptlc1, Tcn2, Dsc2, Sdf4, Slc25a3, Mrps7, Dpm2, Slc7a8, Ndufa10, Ptrhd1, Itgal, Aldh16a1, Mcm5, Gsdmd, Clmn, Mcrip2, C1qb, Nme6, Ift172, Timm17b, Ppm1f,
Bckdk, Rnf19b, Ptprj, Dnajc4, Abhd2, Uts2, Scnm1, Ninj1, Tmem86a, Tmem138, Ankrd16, Slc2a8, Myo7a, Mrpl27, Tnfaip8l2, Tspan17, Adamtsl4, Hadha, Arhgap31, Leng1, Slc35f6, Capg, Arhgap10, Arfgap2, Chchd5,
Akap10, Mrpl24, Mrto4, Lst1, Ficd, Ap2a2, Phactr1, Ak2, Pitpna, Ndufa7, Hvcn1, Rnf40, Surf1, Slc39a11, Amer1, Arsb, Son, Slc23a2, Spsb3, Wdr91, Gpx1, M1ap, Ptpn2, Gps1, Ttc39b,
Il27, Plau, Jmjd4, Ticam1, Lmna, Ift122, Rnasek, Fbxl20, Grb2, Runx1t1, Psenen, Pex11g, Txnrd2, Phkg2, Rbck1, Thtpa, Coro1a, Adk, Matk, Rprml, Slc25a43, Rnh1, Ift43, Tst, Neu1,
Uqcr10, Slx1b, Vtn, Gtf2h3, Phykpl, Vkorc1, Ace, Yipf3, Nr2c2ap, Tmem134, Fut7, Aurkaip1, Atox1, Mettl26, Hapln3, Inf2, Kif22, Nfkbid, Impdh1, Prkag1, Crtc1, Rnase6, Acot1, Tulp3, Mybpc3,
Kcnj5, Alg8, Prxl2a, Ifit3, Edem2, Snx5, Stk16, Flvcr2, Rbp1, Arfgap1, Tango2, Phkb, Arrb1, Arap1, Carmil2, Nme3, Trim11, Havcr2, Acp2, Olig1, Tmem259, Gatc, Tmem176a, Lgals1, Usp18,
Hcls1, Tcf4, Rgs10, Mrpl12, Rcn1, Mlst8, Slc35b1, Asgr2, Aprt, Agpat3, Suv39h1, Coq7, Tpst2, Bad, Ankrd39, Usf1, Mrps12, Gsr, Trpv2, U2af1l4, Kctd14, Ddx19a, Maf, Zkscan3, Tex264,
Pkd2l1, Tssc4, Vmp1, Oaf, Cyria, Flcn, Afg3l2, Slc52a2, Ilf3, Marchf1, Rab32, Pacs2, Cops6, Med8, Slc45a3, Ampd3, Pyroxd2, Ltk, Eif2b1, Alg1, Ces4a, Parl, Cd300ld4, Fig4, Pepd,
Fdx2, Polr2j, Pfkl, Bmp2k, Tmem214, Rgs12, Hspa1l, Snrnp25, Cst7, Slc9a1, Uqcrc1, Nin, Pex10, Jmjd8, Cdan1, Dock5, Fbxw9, Tubg1, Scarb1, Cacna2d4, Capn3, Hmbs, Ercc1, Banf1, Fbxo6,
Bud23, Il27ra, Shb, Gask1b, Mctp1, Rcn3, Anapc11, Gsk3b, Nfya, Ctsh, Thop1, Clic1, Setd3, Rilp, Pecam1, Marchf2, Slc8b1, Mcoln1, Cacng6, Ogfr, Dolpp1, Srm, Myef2l, Abhd16a, Asah1,
Nxf1, Gpr37l1, Pdia4, Ghrl, Sec61a1, Pcsk7, Mppe1, Ssh3, Dcaf7, Gba2, Pheta2, Nubp1, Rabggta, Clec11a, Eva1b, Sds, Il1rn, Coq2, Adap2, Bscl2, Lipt1, Zp3, Commd1, Scin, Pnrc1,
Ralb, Pik3r6, Trmt44, Smc5, Cdk10, Scamp2, Ascc2, Ucn3, Gbe1, Txnl4b, Ctsd, Scand1, Best3, Ppp1ca, Slc35a2, Parvb, Vps72, Igflr1, Lman2, Chst13, Mad1l1, Wdr11, Rap1gds1, Pmvk, Tspan4,
Alyreffm7, Best1, Gimap6, Yif1a, Ankhd1, Plpp3, Cacna2d3, Mzf1, Rrp7a, Ttll12, Alkbh6, Pax8, Nit2, Nln, Slc35d2, Cfl1, Pex11b, Cpq, Cxxc1, Armc6, Ctrl, Cstb, Tnfrsf1a, Nupr1, Eif3g,
Ubfd1, Sigirr, Bcl2l1, Micos13, Chmp3, Lancl2, Shfl, Taf13, Loxl3, Acad9, Tarbp2, Ipo8, Ccn4, Nol12, Zdhhc7, Fam193b, Apoc1, Hsd17b14, Agap3, Eif2b5, Jdp2, Eif6, Neurod2, Ifitm2, Cd3g,
Hs3st2, Pkib, Afg1l, Smpd1, Defa31, Abcd1, Elovl1, Rp2, Trim47, Kcnk13, Gmppb, Sco2, Ifi30, Gemin6, Ap5s1, Mon1b, Slc36a1, Wipi1, Tom1, Rnf135, Ift27, Ctsa, Sertad1, Pop5, Xaf1,
Taf10, Wdfy2, Cdk5rap2, Tmem115, Lyrm2, Derl2, Wdr13, Fntb, Ssc4d, Nlrc4, Rsu1, Vash1, Aspscr1, Noc4l, Pnpla6, Sharpin, Ctu1, Cabin1, Nrp1, Arhgap4, Ripor1, Arpc1a, Cd14, Fzd2, Taok2,
Khsrp, Glmp, Trim25, Ptges2, Wbp1l, Tor3a, Zdhhc24, Cd300c, Cystm1, Myo9b, Orai3, Zc3hc1, Srfbp1, Arid3a, Dhx35, Dnajc5, Cln3, Fars2, Mmp14, Pwwp2b, Atraid, Odf2l, Slc12a9, Tubb6, Apex2,
Fez2, Gstm4, Ly6e, Sgpl1, Osbpl7, Flywch1, Ciita, Lrsam1, Wdr86, Coq9, Pold3, Vrk3, Camkk2, Dtx3l, Eif2ak1, Tfe3, Gsn, Mrpl37, Mcrs1, Crtap, Tapbpl, Memo1, Dmxl2, Akr1a1, Cenpx,
Adck5, Ubtf, Dpp3, Npl, Spryd4, Slco2b1, Sirt7, Rad51ap1, Dhrs4, Piezo1, Sppl2a, Pmf1, Lrrc25, Mrpl54, Prmt2, LTO1, Mrpl20, Basp1, Dmap1, Irak1, Mrps26, Tm6sf1, Tmlhe, Pld3, Wdr4,
Cybc1, Get4, Spib, Cenpt, Tfeb, Hdac11, Mras, Gss, Ripk3, Mettl27, Dnajc13, Ndufb7, Mapk13, Mfsd12, Slc67a1, Tmem94, Atp8b4, Map4k1, Adap1, Cops7a, Clta, Chst14, Nisch, Manba, Tmem219,
Mlec, Arhgef11, Ppdpf, Fmc1, Cnot9, Lair1, Pcbd1, C5ar1, Gaa, Bcap31, Imp4, Ecm1, Tmem175, Sidt2, Psen2, Nhlrc2, Iqck, Arhgap1, Bbs4, Ccdc81, Rassf5, Myo5a, Hectd3, Il4, Me2,
Fuca2, Fech, Dera, Mx2, Hscb, Selenos, Vps18, Gstp1, Pycard, Adi1, Canx, Man2b1, Lzts2, Ndufa11, Epn1, Fut4, Armc10, Cnpy3, Eng, Isg15, Tax1bp3, Mphosph6, Rexo1, Stat6, Ipo4,
Psmc3, Anxa5, Gtf2ird2, Tmem192, Slc37a2, Nras, Fbxw4, Alg13, Rpusd3, Dnase1l1, Tbc1d13, Hspa4, Arfgef2, Tollip, Il10, Abcc10, Tapbp, Mpzl1, Ccdc191, Tnfrsf21, Ddo, Cd300lf, Tmed4, Stoml1, Abhd12,
Ccl3, Pdgfb, Axl, Mgst2, Adat3, Cdkal1, Arhgef10l, Flii, Brms1, Cbr1, Ncstn, Rhog, Dpcd, Tpra1, Foxred1, Pnkd, Tubb4b, Pmfbp1, Gla, Baiap2, Nagk, Tprn, Tubg2, Bcat2, Arhgap33,
Clcn5, Slc47a1, Lyl1, Ffar2, Rhbdf2, Fkbp2, Tmem205, Siglecl2, Slc31a2, Tyk2, Cog4, Nadsyn1, Pdia6, Psma1, Dhrs9, Clcn7, C2, Glrx2, P4hb, Ankrd33, Clec3b, Aldh2, Acot8, Ifitm1, Cad,
Lrrc3, Stk11ip, Adam15, Ergic3, Rassf4, Clptm1, Slc25a34, Mmp25, Galt, Ptpa, Mpv17, Adck1, Arpc4, Plxna1, Ncf1, Uckl1, Apba3, Mrps11, Tbc1d5, Shisa5, Ddx47, Slc7a7, Kcnma1, Vipas39, Tmem255b,
Sdsl, Hmox1, C1qa, Dhx58, Fbn2, Folr2, Fibp, Ccdc172, Ighmbp2, Lrch4, Trappc2l, Idh3b, Coq6, Tcirg1, Ttyh3, Slc35a4, Tspan32, Sdhaf4, Entpd6, Abitram, Zfand2a, Cope, Camk1d, Coa7, Shkbp1,
Katnb1, Osbpl1a, Zmynd10, Wwp2, Alkbh4, Heatr1, Uck1, Comt, Chchd6, Nomo1, Tspan10, Mr1, Prr11, Gnai2, Oas2, Mpnd, Prkcsh, Selenoo, Ephb2, Slc46a1, Otof, Cygb, Lad1, Hesx1, Dph2,
Ier5l, Pdk3, Nlrx1, Npepl1, Pin1rt1, Abhd11, Mgat1, Plxna3, Pmm2, Ndufs7, Csnk2b, Klhdc7b, Naca, Trmt61a, Ppan, Rpusd1, Glul, Ifrd2, Pgls, Farsa, Ddx28, Zeb2, Setdb1, Tfpt, Lrwd1,
Prkcd, Bckdha, Rit1, Tbl2, Rmnd5b, Prss36, Ubxn6, Atl3, Haghl, Fgd2, Crybb1, Rps6kc1, Urod, Il7, Sgms1, Med24, Slc25a28, Hrob, Cpsf2, Adprh, Tmem268, Mad2l1bp, Nkg7, Arhgef19, Pnma3,
Zmat5, Pemt, Slc2a6, Casp9, Slc61a1, Sh3tc1, Cab39l, Rps21, Gatb, Atp6v1f, Cmklr1, Gpr137, Tmed7, Gpr141, Camk1, Dcxr, Ddx19b, Cxcr3, Lars2, Dapk1, C1qc, Ivd, Cyba, Vps52, Pstpip1,
Dimt1, Nudt16l1, Ap1b1, Myg1, Eif4ebp1, P2rx4, Macroh2a2, Pomgnt1, Sft2d2, Farp1, Ahnak, Slc48a1, Slc5a6, Ube2j2, Ptgir, Macroh2a1, Ccdc85b, Ttc38, Ogfrl1, Tnk2, Tmem37, Nfatc2ip, Lep, Dip2c, Arsa,
Def8, Slc9a9, Ids, Cd37, Glra1, Per3, Ripk1, Tia1, Fcer1g, Rnaseh2a, Ubac1, Cd84, B4gat1, Slc37a1, Hyal2, Nup85, Dcps, Rnpepl1, Alg12, Slc15a3, F13a1, Cetn2, Yif1b, Zfyve19, Dnajc3,
Rnps1, Spire1, Hexim2, Gna15, Lhfpl2, Dus3l, Gas6, Rps6kb2, Tagln, Fam3a, Rrbp1, Stoml2, Tns1, Pigp, Eral1, Ash2l, Ifit1bl1, Irf9, Tlr6, Fis1, Gak, Ssr4, Faap100, Bace1, Hsd17b10,
Slc22a16, Ndufb3, Gucy1a1, Gtpbp2, Grina, Gas7, Tbc1d9b, Serpinh1, Utp14a, Cnnm3, Ino80b, Homer3, Pbrm1, Setd4, Tmem208, Pgam1, Tsc22d3, St3gal2, Coa4, Zcwpw1, Mob3a, Lamb2, Hk3, Slc6a6, Mpdu1,
Gpr162, Dnajc17, Timm44, Fbxw5, Slc25a14, Elp6, Samhd1, Hnmt, Bysl, Snu13, Atf5, Mrpl28, Thoc6, Psmd1, Lss, Trpm4, Fbxl6, Dgat1, Mvb12a, P2ry6, Trabd, Col23a1, Usp19, Atpaf2, Tpte,
Slamf8, Kat2a, Ifi27l2b, Gle1, Abcc1, Slc11a2, Cog7, Alg14, Alg3, Hint3, Abcc5, Arpin, Yju2, Anxa2, Sin3b, Msrb2, Rpp25l, Use1, Fpgs, Plaur, Uba7, Arhgap30, Os9, Ehmt1, Agtrap,
Tm4sf19, Borcs7, Tyrobp, Serpinf2, Capzb, Sft2d3, Lgals2, Nr1h3, Nubp2, Atp6v0c, Tab1, Abcc3, Bri3, Dnpep, Rpl26, Mpp1, Actg1, Celf6, B4galt7, Cd4, Zbp1, Trim14, Galk1, Tm9sf1, Kcnk6,
Plxnd1, Rarres1, Pld2, Gga1, Tmed1, Rapgef1, Tysnd1, Ppp2r5a, Ahsa1, Wfdc13, Ercc2, Pus1, G6pc3, Ptpn6, Ndufa9, Galk2, Snx33, Clcn6, Rnf214, Man1b1, Dnase1l3, Tlr4, Nrep, Zbtb48, Cln6,
Sccpdh, Vac14, Tesk1, Ncf4, Prpf6, Cavin3, Ip6k2, Pttg1ip, Commd9, Nrros, Miip, Rras, Accs, Slc25a1, Cyc1, Tor2a, Ppp1r15a, Itgb5, Cables1, Pdpk1, Rtp4, Cd63, Gusb, Gzmm, Mettl1,
Helb, Has3, Tbl3, Cntln, Ly86, Rab4b, Plekhb2, Ccdc9b, Lin37, Gbgt1, Ninj2, Uros, Fah, Gpaa1, Ap2b1, Vps39, Ap3m1, Mob3c

Study: GSE30933
